# Rutin (trihydrate)_AN3 CA

Organism: Homo sapiens
Source: Harmonizome dataset Tahoe Therapeutics Tahoe 100M Perturbation Atlas
Set type: drug perturbation
Association: gene-drug perturbation associations by differential expression of gene following drug perturbation
Measurement: gene expression by RNA-seq

Rutin (trihydrate) perturbation in AN3 CA cell line (Tahoe Therapeutics)

Increased expression (100):
MEST, HNRNPA1, TMSB4X, HSP90AB1, QKI, PRELID2, OGA, FGFR2, DDIT4, MED13L, USP9X, MYH9, NPM1, EEF2, SFTPA2, PIK3R1, RPL3, KMT2C, FGFR1, HIF1A, SPTAN1, EIF4G2, LDHA, CALR, FLNA,
DYNC1H1, RREB1, SPTBN1, SREK1, PPFIBP1, PELI1, H1-2, EEF1A1, ZNF292, KDM3A, EEF1G, TUBB, HYOU1, YTHDC1, YWHAE, DHRS3, EIF4H, RAD21, SQSTM1, FN1, PPP1R15A, PRRC2A, TOP2B, ID2, MANBA,
DST, NCOR2, CSDE1, GPCPD1, DDB1, SKIC3, UBC, MACO1, EXT1, AFDN, USP3, TRPC4AP, OPTN, PLS3, MAP3K1, SNRNP200, KCNE4, CANX, USP22, CCDC6, SECISBP2L, TNFAIP3, TNIP1, TANC1, ZC3H11A,
YWHAQ, HBP1, EGLN1, RNF130, HELZ, NFE2L1, SOD2, TM9SF2, HSPA5, DDX39B, PLEC, ANKRD33B, MBOAT2, ACTN4, PABPC1, PHF21A, ARRDC3, BHLHE40, HIVEP2, MYH10, HSPA8, FNIP1, NFKBIZ, ZNF516, PTTG1IP

Decreased expression (100):
PRKG1, CADM2, RPS6, GAPDH, HMGA2, VIM, TSHZ2, MGP, RPL34, PTMA, CENPF, PDE4D, RPLP2, MT2A, ACTG1, MSRB3, TEAD1, B3GALT1, SOX4, WSB1, IGF2, RPS23, RPS19, JMJD1C, RPS14,
RPL31, GMDS, ARIH1, MKLN1, RPLP1, IMMP2L, TCF12, RPL37A, RPL35A, RBM25, ZFAND3, MYOF, NBEA, RPS29, P4HA1, RPS13, RPS24, MTHFD1L, CENPE, TMSB10, NUCKS1, FBXO11, PHIP, KTN1, VCL,
RPS3, NAP1L1, UBXN4, KAZN, S100A9, STXBP5, RPL28, RPS8, BPTF, CDKAL1, RPS10, ANKHD1, PHF14, RPL12, RTN4, AFF4, RPS2, HERC4, MAP1B, RANBP17, DDX46, RPL38, SMARCC1, COL1A2, TAOK1,
RB1, RABGEF1, RPS12, WWC2, TAX1BP1, UBR2, RPS15, GNB1, TPST1, RPL8, DOCK3, RPL36, MRTFA, UBR3, HIP1, GTF2IRD1, NIPBL, FXR1, TPK1, RPL17-C18orf32, FUS, RPS27A, TOP2A, FAF1, MAGED1
